Gene list: Atxn1 Knock-in mouse GSE2867 sample 261
Species: Mus musculus
Database: Enrichr library Gene Perturbations from GEO
Study: GSE2867
Set type: genes differentially expressed after knockdown, knockout, mutation or overexpression of the named gene
Resource: http://www.ncbi.nlm.nih.gov/geo/

Up-regulated or higher (307):
Acsl5, Actb, ADSS, Ahsa1, Akr1a1, Alg2, Ap2s1, Ap3d1, Hap1, Aprt, Arf5, Arhgdia, Arhgdig, Arl6ip5, Arl8a, Arxes1, Atp1a3, Atp5f1a, Atp5mc3, Atp5mj, Atp5mk, Atp5pd, Atp5pf, Atp6ap1, Atp6v0c,
Bex1, Bex2, Bex3, Calm3, Capns1, Cbx4, Cct6a, Cd200, Cenpv, Chchd2l2, Clcn3, Clptm1, Cox4i1, Cox6c, Cox7a2l, Coxfa4, Cpne6, Csde1, Ctss, Dctn1, Dctn2, Ddx25, Dnaja1, Dnajc8, Dpf2,
Dtx3, Dync1i1, Eef1a1, Eef1a2, Eid1, Eif1b, Eif4g3, Emc10, Eno1, Eno2, Epn1, Erdr1x, Ero1a, Erp29, Fam53c, Fhl1, Fis1, Flot1, Flot2, Flywch1, Fus, Fxr2, Gaa, Gabarapl1, Gabarapl2,
Gap43, Gas6, Gatd3a, Gcsh, Gdi1, Gm10269, Gm12191, GM19558, GM19974, GM3601, Gm4596, Gm5805, Gm6402, Gm8225, Gnai2, Gng3, Golga7, Got2, Gpi1, Gpr108, Gpr162, Gprasp1, Grina, Grpel1, Gsk3a,
Gstp1, Hdac3, Hgs, Hk1, Hp1bp3, Hprt1, Hspa8, Hspd1, Igsf8, Iscu, Itm2b, Jph3, Jund, Kcnmb4, Kdm3b, Kif1a, L1cam, LOC100044627, Lrrc58, Ly6h, Lypla2, Lysmd2, Macroh2a1, Magee1, Map1lc3a,
Mapk10, Mapk3, Mapk8ip2, Mapt, Marcks, Matr3, Mfge8, Mif, Mink1, Mkrn1, Morf4l2, Mroh1, Msantd4, Mt2, Mt3, Psap, Mtfp1, Mycbp2, Myl12b, Myl6, Nap1l3, Ncdn, Ndn, Ndufa1, Ndufa3,
Ndufc2, Ndufs2, Ndufv3, Nedd8, Nefl, Nell2, Nfyc, Nol6, Nptn, Nsfl1c, Nsg1, Nsg2, Nt5c, Nudcd3, Oaz1, Oaz2, Ociad1, Oxt, Pabpn1, Palm, Pcsk1n, Pcyox1, Pdha1, Pdxp, Per1,
Pfn1, Pgrmc1, Picalm, Pld3, Pnck, Ppia, Ppp1r18, Ppp1r21, Ppp2r1a, Prdx2, Prkaca, Prnp, Psd, Psenen, Psmb7, Psmc5, Ptms, Rab11b, Rab3a, Rab5a, Rab8a, Rabac1, Rac1, Rac3, Rad23b,
Ranbp3, Rbm3, Retreg2, Rhbdl1, Rhob, Rnasek, Rnf167, Rnf187, Rnf208, Rnu7, Rpl10, Rpl13a, Rpl17-ps10, Rpl24, Rpl26, Rpl27a, Rpl3, Rpl31-ps12, Rpl31-ps17, Rpl34, Rpl35a, Rpl37a, Rpl38, Rpl39, Rplp1,
Rps16-ps2, Rps21, Rps24, Rps26, Rps27a, Rps28, Rps8, Rraga, Rtl8a, Rtl8c, Rtn1, Scamp5, Scand1, Scg5, Setd3, Sf3a2, Sh3bgrl3, Sh3gl3, Skp1, Slc22a17, Slc25a22, Slc25a23, Slc25a4, Slc30a3, Slc6a15,
Smdt1, Snap47, Sncb, Snhg11, Snrpn, Snx17, Snx3, Sparc, Spock1, Spock2, Spryd3, Sqstm1, St6galnac6, Stard7, Stip1, Stk25, Stmn2, Tceal3, Tcl1b3, Tff1, Tfg, Thra, Tle5, Tma7, Tmbim6,
Tmsb4x, Tmx1, Tomm6, Trim32, Trim33, Tro, Tspan3, Ttr, Tuba1b, Tubb2a, Tubb4a, Tubb5, Tusc3, Uba1, Ubald1, Ube2e1, Ube2s, Uchl1, Uqcrh, Usp11, Usp22, Vbp1, Vcp, Wbp2, Wdr6,
Xist, Ywhab, Ywhae, Ywhag, Zcchc18, Zfp275, Zfp385a

Down-regulated or lower (293):
Atxn7l3, Gabrd, Gpbp1, Rnf10, Vamp2, Gdi2, Hspa5, Camk1d, Bhlhe40, Kcnip3, Stx1a, Oxr1, Pi4ka, Hba-a2, Sumo2, Pde2a, Lamp5, Olfm1, Git1, Gm12481, Cacna2d3, Ttc7b, Cx3cl1, Cacng3, Astn1,
Bltp2, Josd1, Aldoc, Hsph1, Crip2, Apoe, Brinp1, Slc1a3, Egr1, Nt5dc3, Fth1, Ggt7, Fgf12, Tspan7, Ina, Rpl19, Omg, Wfs1, Mbp, Hrh3, Rplp2, Ccl27b, Syp, Nefm, Sst,
Arpp19, Dynll1, Rasgrp1, Nr4a1, App, Wsb2, Hlf, Kif5c, Jdp2, Hmgcs1, Dio2, Rasl10a, GM19420, Synpo, Gm10709, Atp1a1, Mapk1, Lmo4, Got1, Clstn1, Rapgef4, Camkk1, Pip4k2c, Dclk1, Gabra1,
Tuba4a, Ramp1, Tsc22d1, Serpini1, Vsnl1, Nsf, Vti1b, Gm4076, Slc38a1, Syt1, Lpgat1, Trf, Ttc3, Kcnb1, Camta2, Mast3, Ppme1, Chst1, Rap1gap, Nrcam, Plxnd1, Itpka, Ppp3ca, Enc1, Csnk2b,
Atp2a2, Ctnnd2, Kalrn, Dgkz, Dlg3, Nrsn1, Ubc, Npepps, Stt3b, Tmem132a, Cpe, Cntn1, Rtn4, Ntm, Sptbn2, Mmd, Lratd1, Prickle1, Rgs4, Gria1, Manf, Rab6b, Mtpn, Elp2, Shank3,
Capza2, Rgs8, Dnajb11, Rgs7, Uqcrc1, Ppp3r1, Ctsd, Rnf227, Cdk2ap1, Btbd10, Fkbp2, Zmat3, Oaz1-ps, Gpm6b, Zmynd8, Prkar1a, Plppr4, Nckap1, Atp1b2, Gm10268, Gad1, Cmip, Arrb1, Camk2g, Osbpl1a,
Camkk2, Hycc2, Cst3, Nnat, Lingo1, Dusp6, Plppr2, Ncald, Chn1, Slco1c1, Spcs3, Sema7a, Sort1, Actr2, Slc12a5, Hax1, Rap1gds1, Hbb-b1, Ccl27al, Gm6788, Plk2, Npy, Gria3, Nsmf, Strn4,
Mmp17, Adgrl1, Atp5f1b, Map2, Bnip3, Selenop, R3hdm1, Tpt1, Reln, Plpp3, Aldoa, Eif4a2, Cxxc5, Kcnc1, Glul, Igfbp4, Prkcb, Camk2a, Ptn, Cplx2, Itpr1, Rcan2, Ngef, Ldha, Dlg1,
Septin5, Slc25a3, Pclo, Mapk6, Syn1, Cplx1, Parp6, Nrgn, Chgb, Uba52, Rhobtb2, Lynx1, Fbxw7, Dusp14, Ca2, Hcn1, Ldhb, Msmo1, BC094435, Mef2c, Rpl41, Sparcl1, Nptx1, Nptxr, Stard10,
Gpr37l1, Cox6a1, Ube2g1, Khdrbs3, Rock2, Calm1, Ctdnep1, Cyfip2, Syn2, Arc, Ahcyl1, Cap2, Gabrb2, Cck, Cadm4, Dusp1, Prpf8, Gm3579, Kcna1, Efhd2, Snap25, Ckb, Ackr1, Kcnh1, Sec14l1,
Ptov1, Kif21a, Plp1, Scn1b, Sptan1, Htra1, Ptma, Ap3s1, Ndufs3, Thy1, Epb41l1, Rps6-ps4, Timm23, Ntsr2, Bbln, Atp2b2, Pak1, Cops3, Gpm6a, Nr3c1, Hpca, Pcp4, Ier5l, Rtn4r, Apbb1,
Stmn1, Gabrg2, Igfbp5, Cacnb3, Camkv, Penk, Pten, Sgtb, Cnp, Clu, Rtn3, Kcnab2, Fam81a, Ppp1r37, Mgll, Mdh1, Arpc2, Nlk
